PGC-1alpha_Deficiency_GDS4904_310_mouse_Aged gastrocnemius muscle - 10 weeks
Mus musculus (genes given as human orthologs), Harmonizome dataset GEO Signatures of Differentially Expressed Genes for Gene Perturbations

Study: GDS4904
Link: http://www.ncbi.nlm.nih.gov/geo/query/acc.cgi?acc=GDS4904
Set type: gene perturbation
Association: gene-gene associations by differential expression of gene A following perturbation of gene B
Measurement: gene expression by microarray

Increased expression (189):
LONRF1 AMBN LACC1 BTC DEPDC7 GPRC5C PLA2G5 CDK5RAP1 ZBTB37 ELMO3 CA13 CEP63 H3C3 MCOLN2 SCRT2 RANBP1 IL1RAPL1 VASN NGDN PRRT3 CEND1 ORC1 GBP6 SLC47A1 FIGNL1
GPSM2 BRD2 WEE2 MUSK TCEAL7 FOXM1 CFAP52 DENR PLEKHO1 GAMT ARHGEF12 DSP RUVBL2 ALDH3B1 NMBR CPNE2 FARP2 MSX2 AGR2 ECM2 PRKAG2 KCNF1 RXFP2 TMEM100 CHRNB1
UTS2R AANAT CISD2 PRUNE2 CAMKV HSPA2 MAP3K5 NEU3 CXXC5 ACSL3 FGL2 TTC14 ERAP1 NPRL3 TPH1 ANKRD55 GPR45 MYO5A TMEM185B TMEM229A CTU1 TSPAN15 IKBKB RNPEP SERPINE1
TRIM27 RRP7A ANKRD1 OLFML3 SMARCA1 TCEAL8 TFDP2 IL12A GDF2 SCGB3A2 P2RY6 SPPL2A MYL9 POP7 WBP1 TLR5 PHC1 ZW10 UNC80 EDA2R SRSF1 MAP10 NFIL3 SALL4 IRF5
ARRB1 LRP11 AS3MT GNG10 CLU VAV1 PAPOLA GPR25 GPAA1 CORO1C NEK6 GREM2 TMEM147 VIPR1 SYPL2 TRPC4AP FBXO17 ZNF346 S100G IFT122 MSS51 TNFRSF11A PRG2 PEX16 LYVE1
RGS13 PRSS55 DKK2 ITPKA DMC1 HTRA4 HOXA5 PPP6R1 GADL1 FAF1 CLRN1 IGF1 ATP13A5 CLDN22 RASSF1 SREBF1 HARS2 CDKN1A SLC15A2 H3C8 PSMA3 KPNA4 PLSCR1 ADPRH SYTL2
FAM110B KCNH2 VIM SLC25A30 NUP98 RELB EFHD1 PTPRF IER5L IL36B FBP2 TMEM44 BRMS1 BMP8A ITPR1 CHMP3 ALX4 SLC3A2 HSPA1L EP300 TINAG GTSF1 NUPR1 LHX1 HOXD9
OTOR TBK1 PANX1 MATN1 PRMT2 WIF1 LGI1 COL6A2 NETO2 FEM1A RAB6B TECRL SP7 GPR12

Decreased expression (276):
S100B, ZNF827, ABLIM3, IFIT1B, TNFRSF13C, PSMA8, PPIF, NPY, ANKFY1, SHISA5, MCRIP2, MPPE1, TANGO2, VEGFB, CA2, ASPA, PTPN6, ACAA2, THAP3, GSTK1, GABRA2, CD37, TSKU, GLRX, IL7R,
HTRA3, CMC2, HPCAL4, CACNB1, CLN5, SYCP1, CNKSR2, TNFSF13B, PHYH, PTPRC, TPD52L1, PTAFR, AIG1, CTH, ZNF606, CACFD1, PM20D2, REEP5, IQGAP2, ABL1, ACOT13, RANGRF, DUSP26, NPTX2, OR6A2,
ATG10, EIF4EBP1, RHBG, CLYBL, TSGA13, CHCHD10, PDK2, CPNE9, BTLA, OXCT1, ALKBH4, LTBP2, MBP, PFAS, DYDC1, SCO2, PSAT1, GOT1, LDHB, B3GNT5, NEK5, TM6SF1, DLAT, ADPRS, MTFP1,
IL2RG, ENDOG, RNF146, GIMAP8, PYGB, ANO6, AGMO, CD19, UQCC2, CALR, NLRC5, BAZ1B, GOLGA3, GNG7, LYNX1, VPS33A, GUK1, BDH1, AKNA, SLC25A34, BLNK, RUMY1, RIIAD1, DHX34, KLHL25,
CARMIL2, NIPSNAP2, RPP25, LIN7B, ADPRHL1, RUFY2, HSBP1L1, GDPD1, OPLAH, TMEM217, FUOM, RBM26, TNFRSF13B, SELL, ALAS1, NDUFB10, FBXO32, PLBD1, GALR2, LTB, TRPM8, ABHD11, SMTN, ANKS1B, ZNF277,
ENO4, VIP, KMT2E, PIK3CB, SMTNL1, CWC25, ZMAT2, CYSLTR2, CORO1A, EFCAB6, PCSK2, POU2AF1, PAQR4, GOT2, CD3D, SPINT2, ACOX1, AIF1L, FKRP, TMLHE, GIMAP4, ZNF583, PEX6, PPM1K, FCMR,
VOPP1, RASSF5, RAP1GAP2, FGFBP1, TRAF3IP3, EPHX2, GIMAP6, NDUFA8, CD3G, EEF1A2, ALDH5A1, OGFOD3, S100A1, PPARA, ARX, TECTA, GTF2H4, PYURF, NR2E3, USP11, NCF4, DZIP1L, CEP97, ME3, DHTKD1,
GABRB3, RGS9BP, DNAJC14, RPF1, GAS2L3, FNDC5, SLC15A5, PPP1CB, MSRB2, SHISA7, CXCL13, OPRM1, KGD4, PLXNA2, SPIB, CYTIP, DMTF1, CXCR4, HLA-DMB, STAT3, KYAT3, IVD, MRM1, DBT, NNAT,
CHRNE, TALDO1, BCO2, PCSK1, MCCC1, MPZ, MRPL12, CIDEA, PCBP4, IL20, UGT8, OSBPL8, LRG1, SLC16A1, LPCAT2, ADIPOQ, SPMAP2L, EZH1, TMX2, FMC1, NSUN5, IL15, OSBPL1A, CLUH, LITAF,
ERCC6L, SLC36A2, PRRC2A, OSBP2, CYFIP1, DGKB, FBLIM1, LOC102723475, PTGES2, SIRT7, NCEH1, SLC7A7, TMEM25, MTERF2, SIRT3, AP3S2, GPR83, FDX1, SNX9, NLRP3, SOD2, RUFY1, MYOM3, LY6D, SLC25A11,
NUDT4, TBR1, ECHS1, ATG9B, PLIN5, DGAT2, MFN1, GBF1, KCNG4, TRAF7, NDUFAF6, ENTREP1, LZTS2, CES1, ARF6, CELSR3, FADS6, HLA-DQA1, HELZ2, DGKD, IRAG1, PSMD9, RTCB, BEND7, IDS,
HLA-DOB
